Organism: Homo sapiens
Source: Enrichr library LINCS L1000 Chem Pert
Set type: genes differentially expressed after treatment with a drug or compound
Resource: https://clue.io/

Up-regulated or higher (46):
ABHD6, ABR, ACTL7B, ADSL, AKR1A1, ALDOB, ANK1, APEH, ATP2A3, ATRX, BNC2, C5, CASKIN2, CDHR1, CEP68, CGREF1, CHN1, CLN3, COPZ2, CTSS, DBH, DENR, DICER1, ECD, EP300,
EPB41L2, ERLIN1, GINS3, GSTM1, HSP90B1, HSPH1, IGHM, KIF5C, MELK, NR0B1, NR0B2, NREP, ODR4, P4HA2, POLD4, PTK2B, RETREG2, ST8SIA2, SYNGR3, TFDP1, WASHC3

Down-regulated or lower (49):
- DYRK1B (dual specificity tyrosine phosphorylation regulated kinase 1B)
- ELOC (elongin C)
- SMYD3 (SET and MYND domain containing 3)
- CD3G (CD3 gamma subunit of T-cell receptor complex)
- KNG1 (kininogen 1)
- H2BC8 (H2B clustered histone 8)
- EYA2 (EYA transcriptional coactivator and phosphatase 2)
- BAHCC1 (BAH domain and coiled-coil containing 1)
- ZNF783 (zinc finger protein 783)
- ZNF79 (zinc finger protein 79)
- PSD4 (pleckstrin and Sec7 domain containing 4)
- ENPP1 (ectonucleotide pyrophosphatase/phosphodiesterase 1)
- ANGPT2 (angiopoietin 2)
- ATF7IP (activating transcription factor 7 interacting protein)
- CALML5 (calmodulin like 5)
- HLA-DRA (major histocompatibility complex, class II, DR alpha)
- YRDC (yrdC N6-threonylcarbamoyltransferase domain containing)
- CLEC1B (C-type lectin domain family 1 member B)
- GATD3 (glutamine amidotransferase class 1 domain containing 3)
- GHITM (growth hormone inducible transmembrane protein)
- ADRB3 (adrenoceptor beta 3)
- IFNA2 (interferon alpha 2)
- ZNHIT2 (zinc finger HIT-type containing 2)
- TMEM230 (transmembrane protein 230)
- PLEKHH3 (pleckstrin homology, MyTH4 and FERM domain containing H3)
- HLA-DMA (major histocompatibility complex, class II, DM alpha)
- ALDOA (aldolase, fructose-bisphosphate A)
- LINC01565 (long independently transcribed non-coding RNA 1565)
- GABBR2 (gamma-aminobutyric acid type B receptor subunit 2)
- GORASP2 (golgi reassembly stacking protein 2)
- COQ6 (coenzyme Q6, monooxygenase)
- CD8B (CD8 subunit beta)
- AKAP13 (A-kinase anchoring protein 13)
- ATP2B1 (ATPase plasma membrane Ca2+ transporting 1)
- NRG1 (neuregulin 1)
- ZNF821 (zinc finger protein 821)
- TM9SF1 (transmembrane 9 superfamily member 1)
- APMAP (adipocyte plasma membrane associated protein)
- ZNHIT6 (zinc finger HIT-type containing 6)
- ALDH9A1 (aldehyde dehydrogenase 9 family member A1)
- CDC14B (cell division cycle 14B)
- CENPE (centromere protein E)
- INPP5B (inositol polyphosphate-5-phosphatase B)
- ALDH4A1 (aldehyde dehydrogenase 4 family member A1)
- SOX11 (SRY-box transcription factor 11)
- ADH5 (alcohol dehydrogenase 5 (class III), chi polypeptide)
- CYB5R4 (cytochrome b5 reductase 4)
- CNOT7 (CCR4-NOT transcription complex subunit 7)
- GUF1 (GTP binding elongation factor GUF1)

Gene list: CPC004 A375 6H-ag 957-10.0
